Organism: Homo sapiens
Source: Enrichr library LINCS L1000 Chem Pert
Set type: genes differentially expressed after treatment with a drug or compound
Resource: https://clue.io/

Up-regulated or higher (94):
CEP135, HAVCR1, EP300, AKR1A1, MVB12B, ID4, DTNA, HESX1, ID3, ADAM20, APEH, PTPN21, TMEM230, C2CD5, CTRB2, KCND3, RPAP1, SCYL3, AQP7, DTL, BMP15, DR1, PRKAG2, TCERG1, STX1A,
NPRL3, ANKRD12, CYP2A7P1, CDC14B, LAPTM4A, HBB, NAV2, PMS2P1, BNC2, CASKIN2, CD81, ARL6IP4, NPAS2, NCR3, COL4A3, HSD17B11, CCL25, ARHGAP25, TBC1D1, NOC2L, TM4SF1, CA14, OPTN, RRP8, ZKSCAN5,
OGFRL1, IGFBP2, AMOT, IL6ST, EI24, ETF1, APMAP, FERMT2, MAP2K2, TCF3, BLOC1S1, JUN, DSG2, AAK1, CYP3A43, PTK2B, CCR1, ADH5, GAPDH, EIF4B, AAGAB, CEP104, NBR1, NOTCH1, FAM149B1,
DNTTIP2, FRMPD1, GRM4, IGFBP1, BBIP1, AP3S2, ARHGAP33, CD3G, IL22RA1, CDC42EP4, HLA-DRA, FBXO9, CLN3, ENPP1, CSN1S1, AOX1, AKIRIN2-AS1, CLDN7, ADCY2

Down-regulated or lower (62):
ABCC6 ACBD3 ADRB3 ALDH6A1 AP1S1 AQP8 ARHGEF6 ARMH3 ASCL1 ASGR2 ATF7IP2 BAG3 BIN3 BRCA2 C2CD2 CALML4 CAPN6 CCHCR1 CCND3 CDC42BPA CEP85 CYP2E1 DUSP7 EPM2A FAM53B
FGFR3 G6PC2 GDI2 GFPT2 GPR153 GPRASP3 GYPA IFT122 ITCH JPT2 KARS1 KHSRP KLK8 LDHC LGR5 MAPRE2 MTERF3 NALF2 NRF1 NUBP2 PDE4DIP PGRMC1 PIK3R3 PKLR PODNL1
PRKACA PRKCI PTPRK RAB11FIP2 RAB3GAP2 RHOV RPL3 TNPO2 ULK2 ZNF862 ZSCAN12 ZYX

Set: CPC006 LOVO 6H-dg-041-40.0
